# CHSY1

Organism: Homo sapiens
Source: CM4AI KOLF21J CRISPRi Gene Perturbation Atlas, Harmonizome

Up-regulated genes (233):
AGAP2, AGR2, AHSG, ALAS2, AMDHD1, ANKRD55, ANO4, ANXA2R, AQP6, ARMH2, ARR3, ASCL1, ASDURF, B3GAT3, B3GNT6, BCL2L10, BCL2L15, BCO1, BFSP2, BHLHE40, BOLA2B, C11orf16, C15orf61, C16orf78, C17orf107,
C1orf141, C1QL3, C20orf202, C20orf204, C5AR2, C8orf89, CA9, CARD9, CAVIN2, CCDC154, CCDC22, CDC37, CDH5, CDHR5, CDK5RAP1, CELA1, CELA3B, CHIT1, CHRM1, CHRND, CIMIP2C, CLCNKA, CLEC4D, CLEC6A, COX7B2,
COX8C, CPA4, CRYBA1, CRYGB, CSKMT, CSNK2A2IP, CST7, CXCL16, CYP4F12, DCP2, DDI1, DDX54, DES, DIDO1, DLK1, DMRTB1, DNAAF1, DNAJC22, DNALI1, DRD3, DSG4, DYDC1, ECM1, ENTPD8, ERMN,
ETV2, EXTL1, FAM78B, FBXO24, FCER2, FEM1A, FGF16, FGFR2, FIBIN, FKBP1C, FOLR1, GAL3ST2, GBP3, GEMIN2, GJA3, GNAT3, GPAA1, GREP1, GRIFIN, GSC, GYS1, GYS2, H1-2, H4C15, HBM,
HMGCLL1, HMX3, HP, HPX, HSPD1, HTRA3, IGFL3, IL2RB, IQUB, IRX5, ITGBL1, KBTBD13, KLHL12, KLHL41, LAMB4, LEP, LHX2, LIMS3, LRRC63, LRRN1, LUZP4, LY6G6F, LY6L, MATR3, MC1R,
MEOX1, MEP1A, MGAT4D, MID2, MIS18BP1, MORC1, MROH5, MSMP, MUC22, MUC5B, MYO5A, MYPN, NACC2, NHLRC4, NKPD1, NPIPB8, NR1H4, NR4A3, NRSN1, NUGGC, NUTM2B, OLIG1, OOSP1, OOSP3, OR5B2,
P2RX1, P2RY13, PAM, PCDHA13, PCDHB10, PCDHGA7, PDE6A, PDK4, PENK, PHYHIPL, PI16, PI4KA, PIWIL1, PMIS2, PNPLA1, POLR3E, POU3F2, PPEF2, PPP1R14D, PROC, PRR4, PSMD14, PTPRQ, QNG1, RAB24,
RAPSN, RASGRP3, RBP4, RERGL, RET, RFX8, RGS10, RGS22, RGSL1, RNFT2, ROPN1, S100A1, S100B, SAA4, SCN2B, SCRT1, SETX, SF3B4, SHCBP1, SLC13A2, SLC25A31, SLC38A3, SLC6A8, SMIM33, SMIM35,
SNPH, SNX31, SPACA9, SPATA31C1, SPDYE16, SPINT4, ST6GALNAC2, STMN4, SYTL4, TAF1L, TAS2R46, TASOR2, TBC1D9, TC2N, TCEA3, TEX26, TG, TIMD4, TMEM117, TMPRSS11D, TOMM40L, TRIM75, TRPM8, TRPV4, TUBA3E,
UBA6, UBAP1, WFDC11, WFDC6, ZNF284, ZNF365, ZNF596, ZNF705A
